# CPC020 VCAP 6H-BRD-A25088322-10.0

Organism: Homo sapiens
Source: Enrichr library LINCS L1000 Chem Pert
Set type: genes differentially expressed after treatment with a drug or compound
Resource: https://clue.io/

Up-regulated or higher (23):
CD164, ESR1, CCR3, CSF2RA, ASCL1, DNPH1, ZNF586, GNA15, TMCO1, PTK2B, CACNB2, MELK, CDHR1, DICER1, HSPH1, FTSJ1, SYNGR3, RITA1, PPAT, CELA2B, REG1CP, AAGAB, HSP90B1

Down-regulated or lower (10):
- CMPK1 (cytidine/uridine monophosphate kinase 1)
- IDH2 (isocitrate dehydrogenase (NADP(+)) 2)
- IL1R1 (interleukin 1 receptor type 1)
- IQCH (IQ motif containing H)
- ITPR1 (inositol 1,4,5-trisphosphate receptor type 1)
- LAMA2 (laminin subunit alpha 2)
- MYO9B (myosin IXB)
- NPAS2 (neuronal PAS domain protein 2)
- RAB11FIP2 (RAB11 family interacting protein 2)
- TAF6 (TATA-box binding protein associated factor 6)
